Organism: Homo sapiens
Source: Harmonizome dataset PerturbAtlas Signatures of Differentially Expressed Genes for Gene Perturbations
Set type: gene perturbation
Association: gene-gene perturbation associations by differential expression of gene A following perturbation of gene B
Measurement: gene expression by RNA-seq

Increased expression (2):
- SLC25A37 (solute carrier family 25 member 37)
- MRNIP (MRN complex interacting protein)

Set: Perturb_12420_KO_UBAP1_SRP344246
KO perturbation targeting UBAP1 in MDA-MB-231 cell line (Study accession: SRP344246) (PerturbAtlas)
